Organism: Homo sapiens
Source: Harmonizome dataset LINCS L1000 CMAP Signatures of Differentially Expressed Genes for Small Molecules
Set type: small molecule perturbation
Association: gene-small molecule associations by differential expression of gene following small molecule perturbation
Measurement: gene expression by L1000 assay

Increased expression (60):
- ADAMTS5 (ADAM metallopeptidase with thrombospondin type 1 motif 5)
- AMOTL2 (angiomotin like 2)
- ANK3 (ankyrin 3)
- ARID5B (AT-rich interaction domain 5B)
- ATF3 (activating transcription factor 3)
- CADM1 (cell adhesion molecule 1)
- CBLB (Cbl proto-oncogene B)
- CCN2 (cellular communication network factor 2)
- CCNG2 (cyclin G2)
- CD24 (CD24 molecule)
- CD44 (CD44 molecule (IN blood group))
- CD55 (CD55 molecule (Cromer blood group))
- CDH11 (cadherin 11)
- CHI3L2 (chitinase 3 like 2)
- CHIC2 (cysteine rich hydrophobic domain 2)
- CXCL3 (C-X-C motif chemokine ligand 3)
- DAPK1 (death associated protein kinase 1)
- DNAJB2 (DnaJ heat shock protein family (Hsp40) member B2)
- FOXG1 (forkhead box G1)
- FXYD2 (FXYD domain containing ion transport regulator 2)
- GADD45B (growth arrest and DNA damage inducible beta)
- GATA3 (GATA binding protein 3)
- GEM (GTP binding protein overexpressed in skeletal muscle)
- GULP1 (GULP PTB domain containing engulfment adaptor 1)
- H2AC6 (H2A clustered histone 6)
- HSPA6 (heat shock protein family A (Hsp70) member 6)
- ICAM1 (intercellular adhesion molecule 1)
- IGF1R (insulin like growth factor 1 receptor)
- IGFBP5 (insulin like growth factor binding protein 5)
- IRS1 (insulin receptor substrate 1)
- KCNK1 (potassium two pore domain channel subfamily K member 1)
- KLF6 (KLF transcription factor 6)
- KLHL21 (kelch like family member 21)
- LETMD1 (LETM1 domain containing 1)
- LGALS3 (galectin 3)
- MAFF (MAF bZIP transcription factor F)
- MAL (mal, T cell differentiation protein (MAL blood group))
- MAP7 (microtubule associated protein 7)
- MFAP3L (microfibril associated protein 3 like)
- NEDD9 (neural precursor cell expressed, developmentally down-regulated 9)
- PAPSS2 (3'-phosphoadenosine 5'-phosphosulfate synthase 2)
- PLPP3 (phospholipid phosphatase 3)
- POSTN (periostin)
- PROM1 (prominin 1)
- PTGS2 (prostaglandin-endoperoxide synthase 2)
- RND3 (Rho family GTPase 3)
- RNF13 (ring finger protein 13)
- SLC38A2 (solute carrier family 38 member 2)
- STC2 (stanniocalcin 2)
- STX1A (syntaxin 1A)
- STX7 (syntaxin 7)
- TBX2 (T-box transcription factor 2)
- TCTA (T cell leukemia translocation altered)
- TFPI2 (tissue factor pathway inhibitor 2)
- TNFAIP6 (TNF alpha induced protein 6)
- TRPS1 (transcriptional repressor GATA binding 1)
- TSC22D3 (TSC22 domain family member 3)
- VCAM1 (vascular cell adhesion molecule 1)
- VNN1 (vanin 1)
- WIF1 (Wnt inhibitory factor 1)

Decreased expression (53):
- PRELP (proline and arginine rich end leucine rich repeat protein)
- BCHE (butyrylcholinesterase)
- RBP1 (retinol binding protein 1)
- TF (transferrin)
- NMU (neuromedin U)
- SERPINF1 (serpin family F member 1)
- LY6D (lymphocyte antigen 6 family member D)
- THAP11 (THAP domain containing 11)
- LAPTM4B (lysosomal protein transmembrane 4 beta)
- 1060P11.3
- RRS1 (regulator of ribosome synthesis 1)
- MAOA (monoamine oxidase A)
- DPYSL3 (dihydropyrimidinase like 3)
- CDC25A (cell division cycle 25A)
- OLFM4 (olfactomedin 4)
- LAMP3 (lysosome associated membrane protein 3)
- AXL (AXL receptor tyrosine kinase)
- CTSZ (cathepsin Z)
- ALDH3B2 (aldehyde dehydrogenase 3 family member B2)
- NXN (nucleoredoxin)
- EPHA3 (EPH receptor A3)
- PLEKHB1 (pleckstrin homology domain containing B1)
- NRIP1 (nuclear receptor interacting protein 1)
- NOP16 (NOP16 nucleolar protein)
- MAP1B (microtubule associated protein 1B)
- CSTA (cystatin A)
- KRT13 (keratin 13)
- PI3 (peptidase inhibitor 3)
- SERPINB3 (serpin family B member 3)
- KRT5 (keratin 5)
- FASTKD5 (FASTK mitochondrial RNA regulator 5)
- CCNE2 (cyclin E2)
- CCND1 (cyclin D1)
- SERPINB13 (serpin family B member 13)
- ADIRF (adipogenesis regulatory factor)
- DDIT4 (DNA damage inducible transcript 4)
- GSTA1 (glutathione S-transferase alpha 1)
- MXRA7 (matrix remodeling associated 7)
- PCP4 (Purkinje cell protein 4)
- CCL19 (C-C motif chemokine ligand 19)
- TIGAR (TP53 induced glycolysis regulatory phosphatase)
- SELENBP1 (selenium binding protein 1)
- NEFH (neurofilament heavy chain)
- NKX3-1 (NK3 homeobox 1)
- MGST2 (microsomal glutathione S-transferase 2)
- SCGB1A1 (secretoglobin family 1A member 1)
- EPHX1 (epoxide hydrolase 1)
- EFS (embryonal Fyn-associated substrate)
- NETO2 (neuropilin and tolloid like 2)
- PLAC8 (placenta associated 8)
- LSM5 (LSM5 homolog, U6 small nuclear RNA and mRNA degradation associated)
- PTGDS (prostaglandin D2 synthase)
- CEACAM5 (CEA cell adhesion molecule 5)

Gene list: BRD-A45498368_WYE-125132_HME1_3_h_3.33_um
